# CPC006 A375 24H-artesunate-10.0

Organism: Homo sapiens
Source: Enrichr library LINCS L1000 Chem Pert
Set type: genes differentially expressed after treatment with a drug or compound
Resource: https://clue.io/

Up-regulated or higher (123):
PTK2B, CERS4, HSD17B11, NR0B2, KRT12, EDA, HECW1, GREM2, DCAF10, EPOR, PLCE1, PAX4, APOE, ARID5A, AAMDC, PPARG, SMNDC1, BCL2L14, BTF3P11, THAP11, SLC27A3, CHRNA9, HACL2, C11orf71, FTSJ3,
MTERF3, CTBP2, GRIK1, ASRGL1, P4HA2, DYNC2LI1, STXBP2, FERRY3, UBQLN2, CDHR1, CPA4, ENTREP3, FAM13B, JUN, FADS1, KIF5C, AGPAT1, RASGRP2, MAGOHB, FUT1, DAP, CRCP, GRID2, MNAT1, PCDH7,
CBLL1, ADH5, CDKN2D, CPD, ERLIN1, AP2S1, ALDH7A1, ACTL7B, KRT13, ASMTL-AS1, PANX1, AFF1, CASP5, CCND1, JPT2, CRTC1, CYP2W1, AKT1, GAL3ST1, PKP3, DNAH9, NOSIP, CROCC, NR0B1, EIF1AX,
ALG8, CYP2A7, KRT5, UBE2C, ACTG1, GRSF1, EMX1, RBM15B, ANP32A, ADCY2, C5, FOXRED2, PRCP, LAMA2, CDH3, EZH2, SYNGR3, COX16, DOCK6, CEP76, AKR1B1, DRD2, MAIP1, ASAP2, HLF,
CEP131, CORO1A, CCL25, CABP5, COL8A2, FGD1, C2CD5, UNC93B1, ANXA11, FBXO9, PRKAG2, CCDC30, ARHGEF3, LMX1B, EDEM3, DDX31, POLE2, FCER1G, PCLAF, PPP1R14B, DAPK1, CTRB2, FBXL12

Down-regulated or lower (129):
- CNOT4 (CCR4-NOT transcription complex subunit 4)
- EGFR (epidermal growth factor receptor)
- ADGRE5 (adhesion G protein-coupled receptor E5)
- CYP2D6 (cytochrome P450 family 2 subfamily D member 6 (gene/pseudogene))
- ABCD1 (ATP binding cassette subfamily D member 1)
- GHR (growth hormone receptor)
- FKBP14 (FKBP prolyl isomerase 14)
- ATP6V1D (ATPase H+ transporting V1 subunit D)
- MELK (maternal embryonic leucine zipper kinase)
- CCL22 (C-C motif chemokine ligand 22)
- HDGFL3 (HDGF like 3)
- PCM1 (pericentriolar material 1)
- ATP5MJ (ATP synthase membrane subunit j)
- ELMO1 (engulfment and cell motility 1)
- FLJ11292
- ACTR5 (actin related protein 5)
- ATP8B4 (ATPase phospholipid transporting 8B4 (putative))
- APPBP2 (amyloid beta precursor protein binding protein 2)
- APLNR (apelin receptor)
- GFI1B (growth factor independent 1B transcriptional repressor)
- ACOT13 (acyl-CoA thioesterase 13)
- CNOT6 (CCR4-NOT transcription complex subunit 6)
- FERMT2 (FERM domain containing kindlin 2)
- CES3 (carboxylesterase 3)
- ARMCX5 (armadillo repeat containing X-linked 5)
- PTK2 (protein tyrosine kinase 2)
- LYRM1 (LYR motif containing 1)
- DBI (diazepam binding inhibitor, acyl-CoA binding protein)
- C19orf53 (chromosome 19 open reading frame 53)
- AP4S1 (adaptor related protein complex 4 subunit sigma 1)
- CD320 (CD320 molecule)
- ACTB (actin beta)
- ST3GAL5 (ST3 beta-galactoside alpha-2,3-sialyltransferase 5)
- CLTCL1 (clathrin heavy chain like 1)
- DBN1 (drebrin 1)
- GPX7 (glutathione peroxidase 7)
- ADO (2-aminoethanethiol dioxygenase)
- CPSF7 (cleavage and polyadenylation specific factor 7)
- GPATCH3 (G-patch domain containing 3)
- CHIC2 (cysteine rich hydrophobic domain 2)
- GTF2A1 (general transcription factor IIA subunit 1)
- DEGS1 (delta 4-desaturase, sphingolipid 1)
- CDC25A (cell division cycle 25A)
- HSPH1 (heat shock protein family H (Hsp110) member 1)
- EPB41L1 (erythrocyte membrane protein band 4.1 like 1)
- POLG2 (DNA polymerase gamma 2, accessory subunit)
- PGM1 (phosphoglucomutase 1)
- PCNX4 (pecanex 4)
- RPN1 (ribophorin I)
- COX5B (cytochrome c oxidase subunit 5B)
- IFNA14 (interferon alpha 14)
- CLN3 (CLN3 lysosomal/endosomal transmembrane protein, battenin)
- BMP1 (bone morphogenetic protein 1)
- DDX27 (DEAD-box helicase 27)
- CDK2 (cyclin dependent kinase 2)
- CDK2AP1 (cyclin dependent kinase 2 associated protein 1)
- DNAJC9 (DnaJ heat shock protein family (Hsp40) member C9)
- LAMA3 (laminin subunit alpha 3)
- DNAJC1 (DnaJ heat shock protein family (Hsp40) member C1)
- FXYD3 (FXYD domain containing ion transport regulator 3)
- CENPC (centromere protein C)
- ZNF79 (zinc finger protein 79)
- APAF1 (apoptotic peptidase activating factor 1)
- COL4A6 (collagen type IV alpha 6 chain)
- ST6GALNAC2 (ST6 N-acetylgalactosaminide alpha-2,6-sialyltransferase 2)
- CYP2A7P1 (cytochrome P450 family 2 subfamily A member 7 pseudogene 1)
- CDKL5 (cyclin dependent kinase like 5)
- OXCT1 (3-oxoacid CoA-transferase 1)
- CEBPB (CCAAT enhancer binding protein beta)
- CNTLN (centlein)
- EPHA4 (EPH receptor A4)
- NT5DC2 (5'-nucleotidase domain containing 2)
- LSR (lipolysis stimulated lipoprotein receptor)
- IGF1R (insulin like growth factor 1 receptor)
- COL5A1 (collagen type V alpha 1 chain)
- PPIG (peptidylprolyl isomerase G)
- AKTIP (AKT interacting protein)
- CCHCR1 (coiled-coil alpha-helical rod protein 1)
- CALR (calreticulin)
- MAN2B1 (mannosidase alpha class 2B member 1)
- CLEC16A (C-type lectin domain containing 16A)
- ARL1 (ARF like GTPase 1)
- CDK16 (cyclin dependent kinase 16)
- PPP1R15A (protein phosphatase 1 regulatory subunit 15A)
- SACK1E (scaffolding CK1 anchoring protein E)
- PTPRC (protein tyrosine phosphatase receptor type C)
- CRIPT (CXXC repeat containing interactor of PDZ3 domain)
- GRN (granulin precursor)
- CADM4 (cell adhesion molecule 4)
- CRK (CRK proto-oncogene, adaptor protein)
- CEP57 (centrosomal protein 57)
- ECEL1 (endothelin converting enzyme like 1)
- KIFBP (kinesin family binding protein)
- HNRNPL (heterogeneous nuclear ribonucleoprotein L)
- ERG28 (ergosterol biosynthesis 28 homolog)
- RADX (RPA1 related single stranded DNA binding protein, X-linked)
- GML (glycosylphosphatidylinositol anchored molecule like)
- CREBL2 (cAMP responsive element binding protein like 2)
- CD300A (CD300a molecule)
- TMCO1 (transmembrane and coiled-coil domains 1)
- H2AC8 (H2A clustered histone 8)
- DAXX (death domain associated protein)
- ASAP3 (ArfGAP with SH3 domain, ankyrin repeat and PH domain 3)
- DNPH1 (2'-deoxynucleoside 5'-phosphate N-hydrolase 1)
- GPLD1 (glycosylphosphatidylinositol specific phospholipase D1)
- CDK10 (cyclin dependent kinase 10)
- AHCYL2 (adenosylhomocysteinase like 2)
- ARHGAP15 (Rho GTPase activating protein 15)
- CYP4F11 (cytochrome P450 family 4 subfamily F member 11)
- WASF3 (WASP family member 3)
- STAT5B (signal transducer and activator of transcription 5B)
- TMEM230 (transmembrane protein 230)
- ADGRE3 (adhesion G protein-coupled receptor E3)
- ADRB3 (adrenoceptor beta 3)
- DUSP3 (dual specificity phosphatase 3)
- NALF2 (NALCN channel auxiliary factor 2)
- LOC440434
- CTSE (cathepsin E)
- DAG1 (dystroglycan 1)
- CAPN3 (calpain 3)
- TIMM17B (translocase of inner mitochondrial membrane 17B)
- DRD1 (dopamine receptor D1)
- EAF2 (ELL associated factor 2)
- CDC16 (cell division cycle 16)
- COPB2 (coat protein complex I subunit beta 2)
- C6orf62 (chromosome 6 open reading frame 62)
- NENF (neudesin neurotrophic factor)
- TGFBR2 (transforming growth factor beta receptor 2)
- SHC1 (SHC adaptor protein 1)
